Gene set: BRD-K17743125_belinostat_A549_24_h_0.04_um
Species: Homo sapiens
Database: Harmonizome dataset LINCS L1000 CMAP Signatures of Differentially Expressed Genes for Small Molecules
Set type: small molecule perturbation
Association: gene-small molecule associations by differential expression of gene following small molecule perturbation
Measurement: gene expression by L1000 assay

Increased expression (14):
- DKK3 (dickkopf Wnt signaling pathway inhibitor 3)
- FOXO4 (forkhead box O4)
- NDRG1 (N-myc downstream regulated 1)
- ADGRG6 (adhesion G protein-coupled receptor G6)
- TACSTD2 (tumor associated calcium signal transducer 2)
- CLU (clusterin)
- MAFF (MAF bZIP transcription factor F)
- 1060P11.3
- IER5 (immediate early response 5)
- GADD45B (growth arrest and DNA damage inducible beta)
- VAT1 (vesicle amine transport 1)
- CADM1 (cell adhesion molecule 1)
- IGF2R (insulin like growth factor 2 receptor)
- FABP7 (fatty acid binding protein 7)

Decreased expression (7):
H2BC12L, HSPH1, JADE2, MAGEA6, PUDP, PYCR1, STEAP1
